# RP11-220I1.1-ASO_G0233137_04-DEGs

Organism: Homo sapiens
Source: Enrichr library FANTOM6 lncRNA KD DEGs
Set type: genes differentially expressed after knockdown, knockout, mutation or overexpression of the named gene
Resource: https://fantom.gsc.riken.jp/6/

Down-regulated or lower (12):
CMAHP, DPH6, MACROD2, MAP2, NLK, NNT, PPP1CC, RANBP17, RNGTT, SEC14L1, SLC12A2, ZEB1
